# CPC017 HEPG2 6H-iodophenpropit dihydrobromide-10.0

Organism: Homo sapiens
Source: Enrichr library LINCS L1000 Chem Pert
Set type: genes differentially expressed after treatment with a drug or compound
Resource: https://clue.io/

Up-regulated or higher (37):
ABCC8, ABR, EPAS1, CYP2A7P1, CHRDL1, AP2S1, BABAM2, CBFA2T2, ZNF862, AOAH, GNB5, DENND1C, WASHC3, NAXD, FMO5, CFAP68, ATN1, DSG2, FCER1G, GARRE1, GCAT, RAI14, BAG3, GAR1, EIF4B,
CCL8, PWP1, CACYBP, EFCAB11, STX1A, GNA11, ZNF821, CLPX, CYP1A1, DNTTIP2, NMT1, AAK1

Down-regulated or lower (39):
AKR1A1 FKBP1A NOP14-AS1 CDC14B FAM149B1 TAF7L HLA-DRA DKK3 CARMIL1 AGL PPAN HEMK1 EPHA3 DR1 TCF12 ANXA11 ACSF2 BTD SLC5A6 ARL2BP AKIRIN2-AS1 ACSBG1 ITGB3 DCAF11 DPYSL3
CTRB2 ENPP1 CDKN1B GRB10 DLEC1 CCND2 RFC5 LHX1 APMAP NUP42 ARSD FPGS TMEM230 MVB12B
